# CPC006 HA1E 6H-bx-795-10.0

Organism: Homo sapiens
Source: Enrichr library LINCS L1000 Chem Pert
Set type: genes differentially expressed after treatment with a drug or compound
Resource: https://clue.io/

Up-regulated or higher (109):
- ABCA5 (ATP binding cassette subfamily A member 5)
- PHC1 (polyhomeotic homolog 1)
- SPICE1 (spindle and centriole associated protein 1)
- CNOT1 (CCR4-NOT transcription complex subunit 1)
- NPAS1 (neuronal PAS domain protein 1)
- ITGA2B (integrin subunit alpha 2b)
- SIGLEC8 (sialic acid binding Ig like lectin 8)
- MPP3 (MAGUK p55 scaffold protein 3)
- ITSN1 (intersectin 1)
- ARMC6 (armadillo repeat containing 6)
- BICD2 (BICD cargo adaptor 2)
- DPF2 (double PHD fingers 2)
- EID1 (EP300 interacting inhibitor of differentiation 1)
- AKR1C3 (aldo-keto reductase family 1 member C3)
- ITGB3 (integrin subunit beta 3)
- NFATC3 (nuclear factor of activated T cells 3)
- CMPK1 (cytidine/uridine monophosphate kinase 1)
- ATG9A (autophagy related 9A)
- CEP76 (centrosomal protein 76)
- PMP22 (peripheral myelin protein 22)
- LAMB4 (laminin subunit beta 4)
- ZWINT (ZW10 interacting kinetochore protein)
- PNLIPRP2 (pancreatic lipase related protein 2 (gene/pseudogene))
- RETREG2 (reticulophagy regulator family member 2)
- EMC7 (ER membrane protein complex subunit 7)
- CAT (catalase)
- ARHGEF6 (Rac/Cdc42 guanine nucleotide exchange factor 6)
- ART1 (ADP-ribosyltransferase 1)
- KCND3 (potassium voltage-gated channel subfamily D member 3)
- PRPF18 (pre-mRNA processing factor 18)
- CUL9 (cullin 9)
- PAX4 (paired box 4)
- GTF2H2B (general transcription factor IIH subunit 2B (pseudogene))
- HSPA13 (heat shock protein family A (Hsp70) member 13)
- RIPOR1 (RHO family interacting cell polarization regulator 1)
- ZNF768 (zinc finger protein 768)
- HEXB (hexosaminidase subunit beta)
- BCL10 (BCL10 immune signaling adaptor)
- TRIM13 (tripartite motif containing 13)
- OGT (O-linked N-acetylglucosamine (GlcNAc) transferase)
- PTK2B (protein tyrosine kinase 2 beta)
- DCAF11 (DDB1 and CUL4 associated factor 11)
- EPS8 (EGFR pathway substrate 8, signaling adaptor)
- TADA3 (transcriptional adaptor 3)
- AURKA (aurora kinase A)
- CD24 (CD24 molecule)
- IL17RC (interleukin 17 receptor C)
- CDKN1C (cyclin dependent kinase inhibitor 1C)
- ABCA6 (ATP binding cassette subfamily A member 6)
- PGRMC1 (progesterone receptor membrane component 1)
- ALDH18A1 (aldehyde dehydrogenase 18 family member A1)
- ITM2B (integral membrane protein 2B)
- LIMCH1 (LIM and calponin homology domains 1)
- NR0B1 (nuclear receptor subfamily 0 group B member 1)
- APOA1 (apolipoprotein A1)
- ADH5 (alcohol dehydrogenase 5 (class III), chi polypeptide)
- USP14 (ubiquitin specific peptidase 14)
- AZI2 (5-azacytidine induced 2)
- AGO2 (argonaute RISC catalytic component 2)
- NOTCH1 (notch receptor 1)
- MRPL24 (mitochondrial ribosomal protein L24)
- FAIM (Fas apoptotic inhibitory molecule)
- HSPG2 (heparan sulfate proteoglycan 2)
- PMPCA (peptidase, mitochondrial processing subunit alpha)
- BCKDK (branched chain keto acid dehydrogenase kinase)
- NR2F6 (nuclear receptor subfamily 2 group F member 6)
- TBC1D1 (TBC1 domain family member 1)
- SYK (spleen associated tyrosine kinase)
- EPB41L3 (erythrocyte membrane protein band 4.1 like 3)
- NR0B2 (nuclear receptor subfamily 0 group B member 2)
- SYNRG (synergin gamma)
- LLPH (LLP homolog, long-term synaptic facilitation factor)
- LARP1 (La ribonucleoprotein 1, translational regulator)
- NPBWR2 (neuropeptides B and W receptor 2)
- LHCGR (luteinizing hormone/choriogonadotropin receptor)
- NOP14-AS1 (NOP14 antisense RNA 1)
- PLCE1 (phospholipase C epsilon 1)
- BCL6 (BCL6 transcription repressor)
- RNF34 (ring finger protein 34)
- AMPH (amphiphysin)
- RARB (retinoic acid receptor beta)
- RHPN1-AS1 (RHPN1 antisense RNA 1)
- CPNE3 (copine 3)
- KIR3DL1 (killer cell immunoglobulin like receptor, three Ig domains and long cytoplasmic tail 1)
- EHD1 (EH domain containing 1)
- RASL10A (RAS like family 10 member A)
- ST3GAL6 (ST3 beta-galactoside alpha-2,3-sialyltransferase 6)
- RAP1GAP (RAP1 GTPase activating protein)
- LILRA6 (leukocyte immunoglobulin like receptor A6)
- ARID5B (AT-rich interaction domain 5B)
- CREB3L1 (cAMP responsive element binding protein 3 like 1)
- BMP7 (bone morphogenetic protein 7)
- CERS4 (ceramide synthase 4)
- XBP1 (X-box binding protein 1)
- OPRM1 (opioid receptor mu 1)
- IDUA (alpha-L-iduronidase)
- FLJ42627 (uncharacterized LOC645644)
- IFT122 (intraflagellar transport 122)
- TIMM44 (translocase of inner mitochondrial membrane 44)
- KCNK7 (potassium two pore domain channel subfamily K member 7)
- TG (thyroglobulin)
- ITCH (itchy E3 ubiquitin protein ligase)
- STUM (stum, mechanosensory transduction mediator homolog)
- CLDN7 (claudin 7)
- POLR1C (RNA polymerase I and III subunit C)
- KAZALD1 (Kazal type serine peptidase inhibitor domain 1)
- PYY (peptide YY)
- AQP1 (aquaporin 1 (Colton blood group))
- DHRS7 (dehydrogenase/reductase 7)

Down-regulated or lower (71):
IL1B AAK1 ADCY2 CAPN10 CHN2 CEP164 OXA1L DDX19A PTPRF NPM1 CYP4B1 CRCT1 TMEM248 CYP4F11 GRB10 PRCP COPZ2 ASIC2 ELAVL1 CENPC ACAA1 DSCC1 CASP6 BBS4 DNAAF2
CD28 FBXW4P1 RAMP2 ARHGAP25 ACOX3 OSGIN1 C11orf71 GBE1 CCDC59 HOMER2 BIN1 CALML5 RGS10 GTF2E2 EML3 DOK2 AICDA DDR1 C1orf35 ASAP2 PPP2R3C GET1 PPIE BABAM2 DOK4
CYP2C9 LINC01565 TRIB1 CD7 BBIP1 NENF DHRS9 BECN1 GOSR2 BCAT2 PPP1R17 CPN2 MUC1 TWF2 KDM4A CENPE CCDC25 CFLAR ADM JPT2 FFAR2
